# GNG12

Organism: Homo sapiens
Source: Harmonizome dataset LINCS L1000 CMAP CRISPR Knockout Consensus Signatures
Set type: gene perturbation
Association: gene-gene associations by differential expression of gene A following perturbation of gene B
Measurement: gene expression by L1000 assay

guanine nucleotide binding protein (G protein), gamma 12.  (NCBI Entrez Gene Database, 55970)

Increased expression (250):
SC5D, LGALS3BP, PCP4, AKR1C2, SIRT3, TNNC1, ZMIZ1, AKR1C1, FGG, LIMCH1, CYP4B1, ID1, NRIP1, AKR1C3, STC2, SQLE, OXTR, ABAT, BEX1, SERPINB8, FRS2, PBX3, GSTA4, WNK1, TTN,
ARG2, MYB, SLIT2, NKX2-1, SHC1, TCTA, IFIT1, CLIC3, HMGCS1, NCOA2, ELOVL2, STUB1, LMO3, PPP2R5E, DDAH1, GNAS, TSPYL5, TRIB3, SLC26A2, MYH10, KIF5B, REV3L, EIF4G1, SLC38A1, SFTPD,
PHACTR2, ANXA3, CSGALNACT1, EMC2, ADIPOR2, GSE1, MED13, AZU1, IFI44L, EIF1AY, POSTN, HACD3, MN1, OPN3, GLS, FGA, LDOC1, TOR1A, SEMA3C, SFTPB, SYNM, DSP, ENTREP1, ALB, CALCA,
PTGIS, HSPB8, CHSY1, UGDH, CD320, CLIC5, CTSA, TDO2, UBR5, SNTB1, EMP2, ROCK2, S100A11, USP6NL, KLHL41, SNX1, MAGEA12, BPTF, APOH, LY6E, PTP4A3, DHRS2, MGP, ASPH, COL5A2,
COL4A3, SPOCK1, SLC35E3, CD151, NNT, RAPGEF2, GPC3, MLEC, PLD3, LGR4, PRTN3, APLP2, ELN, DHCR7, MET, ACSL1, XYLT1, SOX11, ORAI3, SCGB1A1, SSH1, MYBPC1, TCF7L1, ACSL3, KRT18,
S100A4, ALDH3A2, ADGRL2, TNS1, RAPSN, USP22, LEPROT, ACAD8, CD38, KTN1, GREB1, DRAM1, THOC2, CADM1, MNAT1, PCDH9, PLEKHM1, RNF115, ATP6V1C1, CELF2, TNNT1, BAZ2B, SMAD7, RHCG, TNFRSF1A,
ANKRD10, SENP6, PBX1, CRABP2, TMEM14A, APOD, DUSP1, PBXIP1, RTN3, CKM, PGD, HSPA4L, CHD7, NME4, RPRD1A, GAB2, TNNC2, FNDC3B, PIGB, LAIR1, PIEZO2, CUX1, UCHL1, MAGED1, EHD3,
GALNT10, CD164, RIDA, CADPS2, APOA2, VSNL1, WIPI1, SELENOP, ATP8A1, EML3, MPPED2, BCL2L2, WASHC5, DSC2, RHOB, NIT1, NREP, UBE4A, FZD2, PLCB1, TRIM37, BGN, ZMYM2, HIP1, BST2,
MFF, TM9SF4, C11orf71, VLDLR, KLF5, SMARCA1, SLC7A6, GPD1L, FHL1, ROBO1, NPTN, IGFBP2, GABRE, SDC2, DPY19L4, MBNL1, NUCKS1, PALLD, SLC2A4RG, GPX3, MALL, MMP2, HIPK3, GCA, NECTIN3,
ITGAM, FBXO34, TCERG1, TCFL5, MRPL13, ADCY1, CIT, AHDC1, SYNC, SUOX, MYL2, TPD52L1, MERTK, HERC6, CXCL11, EXT1, SIK3, ACTA1, FBN2, MAGEA3, SLC39A6, NACC2, CCN3, PLK2, CLDN3

Decreased expression (250):
CXCL8, NUSAP1, BIRC3, PDZK1IP1, LCN2, GAPDH, ATF3, CSTA, SAT1, TUBB2A, SOX9, FCGBP, TSPAN1, SOD2, REG3A, VNN1, NLRP2, CA2, TRIB2, LTB, MAP4K4, CRELD2, CAMK2N1, SST, REG1A,
NPIPB3, RNASET2, GSTZ1, BHLHE41, TNFSF10, RNF125, S100P, TCN1, CNTN1, C3, CDC42, BIK, MMP9, GRB7, ACTG2, CST6, GATM, CD83, TNFAIP2, MME, RARRES1, TRMT2B, LIF, COG2, KLK8,
RGS10, DLST, DHRS9, GSDMB, SLC4A4, ADAM28, ENPP1, KMO, KRT10, ZNF652, DENND2D, DRC9, KRT81, NVL, GBA3, CHGB, SDF2L1, RGCC, TNC, EIF3I, EGLN3, PMEPA1, VWA5A, NPRL2, SNCAIP,
CTSK, PTGES, SLC6A8, CHAC1, MMP7, GBP2, DNAJC12, ANXA10, CASP1, IRF1, THBS1, RAI14, CXCL14, TNFAIP3, RNF167, MAFF, BIRC2, LSR, LPXN, TGFBI, CX3CR1, HNRNPL, INSM1, CCNA1, CLEC2B,
CCNB1IP1, EIF3D, SERPINB6, DNAJC15, ASS1, ADM, IL10RA, S100A7, TMEM158, SERPINA3, MUC5AC, ALDH1A3, CLDN10, SRPRB, DMBT1, XIC, SCD5, AQP3, KARS1, MUC16, ENPEP, MLPH, PLIN2, CASP4, MAOB,
CSRP3, REG1B, MARCKS, MMD, IMPDH2, ARID4A, IFT20, G0S2, RPS5, SCGB2A2, FXYD3, ABCC3, CD40, TMC5, PSME1, MITF, CES3, ZDHHC6, ARHGDIB, KCTD12, CALML5, EYA2, ZNF264, RRM2, TRAF4,
DDIT4, FABP7, TCIM, IRF8, ADAT1, BCAS2, DNAJB9, FZD1, GTF2H3, OSBPL3, MST1R, EPHB2, MRPS2, CYB5R2, KRT17, NEDD4, RPL29, PI3, RAMP1, MT1F, ARFGAP3, EFCAB11, EPHA4, DPH5, CAMLG,
HSPA6, COL6A3, ENO2, PDIA3, SLC29A3, TOB1, SSPN, DNAJC7, MT1E, AKAP12, SLC35F2, DMAC2L, KLK10, WFDC2, NMU, AK4, GSTO1, MKNK1, NDRG2, RPL36, DEGS1, COL10A1, CDC25A, PARK7, CYBB,
CARD10, FXYD2, RAD23B, CASP2, CA9, UFD1, BCL10, CLTB, IER2, ALG5, TMEM176A, ATF5, CERK, JUNB, RAB21, CDCP1, KLHL21, CNN1, GJA1, KHDRBS3, LARS1, PAEP, CXCL1, SLC3A1, MMP12,
ZNF721, PXDC1, NDUFB5, HIRA, HPRT1, ZNF593, LITAF, DHRS3, P2RY14, DUSP10, CX3CL1, XPNPEP1, B3GNT3, HSD17B2, PRPS1, MOCOS, ADAMDEC1, COL6A2, SPINK4, YTHDF1, CHST15, RNASE1, SDC4, NR4A1, PPA1

Link: https://ncbi.nlm.nih.gov/gene/55970
